# Riluzole hydrochloride_NCI-H1792

Organism: Homo sapiens
Source: Harmonizome dataset Tahoe Therapeutics Tahoe 100M Perturbation Atlas
Set type: drug perturbation
Association: gene-drug perturbation associations by differential expression of gene following drug perturbation
Measurement: gene expression by RNA-seq

Riluzole hydrochloride perturbation in NCI-H1792 cell line (Tahoe Therapeutics)

Increased expression (100):
- SMAD3 (SMAD family member 3)
- GRB10 (growth factor receptor bound protein 10)
- NAV2 (neuron navigator 2)
- TGM2 (transglutaminase 2)
- MYH9 (myosin heavy chain 9)
- HIVEP2 (HIVEP zinc finger 2)
- PFKP (phosphofructokinase, platelet)
- SIPA1L1 (signal induced proliferation associated 1 like 1)
- ABTB2 (ankyrin repeat and BTB domain containing 2)
- FNDC3B (fibronectin type III domain containing 3B)
- PHLDA1 (pleckstrin homology like domain family A member 1)
- ADAMTS14 (ADAM metallopeptidase with thrombospondin type 1 motif 14)
- SLC6A6 (solute carrier family 6 member 6)
- VEGFA (vascular endothelial growth factor A)
- NHS (NHS actin remodeling regulator)
- SOD2 (superoxide dismutase 2)
- EEF2 (eukaryotic translation elongation factor 2)
- HNRNPA1 (heterogeneous nuclear ribonucleoprotein A1)
- SHB (SH2 domain containing adaptor protein B)
- ECE1 (endothelin converting enzyme 1)
- PCBP2 (poly(rC) binding protein 2)
- DCBLD2 (discoidin, CUB and LCCL domain containing 2)
- TNIP1 (TNFAIP3 interacting protein 1)
- CEP250 (centrosomal protein 250)
- SRRM2 (serine/arginine repetitive matrix 2)
- RAB27B (RAB27B, member RAS oncogene family)
- CD44 (CD44 molecule (IN blood group))
- ANGPTL4 (angiopoietin like 4)
- DOCK5 (dedicator of cytokinesis 5)
- KSR1 (kinase suppressor of ras 1)
- LOC112694756 (uncharaterized LOC112694756)
- SFTPA2 (surfactant protein A2)
- MAP4K4 (mitogen-activated protein kinase kinase kinase kinase 4)
- SEPTIN9 (septin 9)
- ACTN4 (actinin alpha 4)
- DPYSL3 (dihydropyrimidinase like 3)
- PLEC (plectin)
- CDCP1 (CUB domain containing protein 1)
- NTN4 (netrin 4)
- PMEPA1 (prostate transmembrane protein, androgen induced 1)
- KYNU (kynureninase)
- HIPK2 (homeodomain interacting protein kinase 2)
- NIBAN2 (niban apoptosis regulator 2)
- NR3C1 (nuclear receptor subfamily 3 group C member 1)
- IGFBP3 (insulin like growth factor binding protein 3)
- LRMDA (leucine rich melanocyte differentiation associated)
- CCSER1 (coiled-coil serine rich protein 1)
- APP (amyloid beta precursor protein)
- GALNT1 (polypeptide N-acetylgalactosaminyltransferase 1)
- NFE2L1 (NFE2 like bZIP transcription factor 1)
- CNOT12 (CCR4-NOT transcription complex subunit 12)
- MSN (moesin)
- LOXL2 (lysyl oxidase like 2)
- ATP2B1 (ATPase plasma membrane Ca2+ transporting 1)
- NPAS2 (neuronal PAS domain protein 2)
- LDHA (lactate dehydrogenase A)
- HLA-B (major histocompatibility complex, class I, B)
- BACE2 (beta-secretase 2)
- RPL3 (ribosomal protein L3)
- NCOR2 (nuclear receptor corepressor 2)
- DOCK4 (dedicator of cytokinesis 4)
- EEF1A1 (eukaryotic translation elongation factor 1 alpha 1)
- PFKFB3 (6-phosphofructo-2-kinase/fructose-2,6-biphosphatase 3)
- NFKBIZ (NFKB inhibitor zeta)
- ITGA2 (integrin subunit alpha 2)
- LAMC1 (laminin subunit gamma 1)
- MLPH (melanophilin)
- TMSB4X (thymosin beta 4 X-linked)
- B2M (beta-2-microglobulin)
- ANKH (ANKH inorganic pyrophosphate transport regulator)
- NDRG1 (N-myc downstream regulated 1)
- WLS (Wnt ligand secretion mediator)
- EDIL3 (EGF like and discoidin domains 3)
- MEIS1 (Meis homeobox 1)
- LRP1B (LDL receptor related protein 1B)
- ZMIZ1 (zinc finger MIZ-type containing 1)
- APLP2 (amyloid beta precursor like protein 2)
- ARHGAP42 (Rho GTPase activating protein 42)
- ITGAV (integrin subunit alpha V)
- GPRC5A (G protein-coupled receptor class C group 5 member A)
- MPRIP (myosin phosphatase Rho interacting protein)
- BNIP3 (BCL2 interacting protein 3)
- NRP1 (neuropilin 1)
- NUMA1 (nuclear mitotic apparatus protein 1)
- RAD51B (RAD51 paralog B)
- UBE2E1 (ubiquitin conjugating enzyme E2 E1)
- BCL3 (BCL3 transcription coactivator)
- HUWE1 (HECT, UBA and WWE domain containing E3 ubiquitin protein ligase 1)
- RUNX2 (RUNX family transcription factor 2)
- CPNE1 (copine 1)
- PALM2AKAP2 (PALM2 and AKAP2 fusion)
- MYC (MYC proto-oncogene, bHLH transcription factor)
- TEAD1 (TEA domain transcription factor 1)
- SYNJ2 (synaptojanin 2)
- PCDH7 (protocadherin 7)
- SERPINE1 (serpin family E member 1)
- STK38L (serine/threonine kinase 38 like)
- DDX41 (DEAD-box helicase 41)
- YBX3 (Y-box binding protein 3)
- IL6ST (interleukin 6 cytokine family signal transducer)

Decreased expression (100):
- FN1 (fibronectin 1)
- SDK1 (sidekick cell adhesion molecule 1)
- PDE4D (phosphodiesterase 4D)
- HSPA5 (heat shock protein family A (Hsp70) member 5)
- RBM39 (RNA binding motif protein 39)
- CDH13 (cadherin 13)
- RICTOR (RPTOR independent companion of MTOR complex 2)
- CXCL8 (C-X-C motif chemokine ligand 8)
- LOX (lysyl oxidase)
- ITPR1 (inositol 1,4,5-trisphosphate receptor type 1)
- DPYD (dihydropyrimidine dehydrogenase)
- RABGEF1 (RAB guanine nucleotide exchange factor 1)
- SCD (stearoyl-CoA desaturase)
- RAB1A (RAB1A, member RAS oncogene family)
- GPC6 (glypican 6)
- TAS2R14 (taste 2 receptor member 14)
- GAPDH (glyceraldehyde-3-phosphate dehydrogenase)
- NAMPT (nicotinamide phosphoribosyltransferase)
- APBB2 (amyloid beta precursor protein binding family B member 2)
- TMSB10 (thymosin beta 10)
- HMGA2 (high mobility group AT-hook 2)
- RBMS3 (RNA binding motif single stranded interacting protein 3)
- GOLGA4 (golgin A4)
- PTMA (prothymosin alpha)
- USP34 (ubiquitin specific peptidase 34)
- RAI14 (retinoic acid induced 14)
- SP100 (SP100 nuclear body protein)
- RAP1B (RAP1B, member of RAS oncogene family)
- HSP90B1 (heat shock protein 90 beta family member 1)
- ABL2 (ABL proto-oncogene 2, non-receptor tyrosine kinase)
- CDK14 (cyclin dependent kinase 14)
- NCOA7 (nuclear receptor coactivator 7)
- MTSS1 (MTSS I-BAR domain containing 1)
- TFPI2 (tissue factor pathway inhibitor 2)
- PSD3 (pleckstrin and Sec7 domain containing 3)
- ZNF804A (zinc finger protein 804A)
- GNAS (GNAS complex locus)
- LMAN1 (lectin, mannose binding 1)
- SEC31A (SEC31 homolog A, COPII component)
- DIAPH2 (diaphanous related formin 2)
- MSRB3 (methionine sulfoxide reductase B3)
- PTPN12 (protein tyrosine phosphatase non-receptor type 12)
- KMT2C (lysine methyltransferase 2C)
- ERRFI1 (ERBB receptor feedback inhibitor 1)
- JMJD1C (jumonji domain containing 1C)
- ARID4B (AT-rich interaction domain 4B)
- NEDD4L (NEDD4 like E3 ubiquitin protein ligase)
- DLG1 (discs large MAGUK scaffold protein 1)
- SOS1 (SOS Ras/Rac guanine nucleotide exchange factor 1)
- TMEM263 (transmembrane protein 263)
- IER3 (immediate early response 3)
- DENND4A (DENN domain containing 4A)
- CFAP20DC (CFAP20 domain containing)
- VMP1 (vacuole membrane protein 1)
- AGAP1 (ArfGAP with GTPase domain, ankyrin repeat and PH domain 1)
- PRELID2 (PRELI domain containing 2)
- NLK (nemo like kinase)
- SMAD2 (SMAD family member 2)
- HERC4 (HECT and RLD domain containing E3 ubiquitin protein ligase 4)
- ZSWIM6 (zinc finger SWIM-type containing 6)
- ERO1A (endoplasmic reticulum oxidoreductase 1 alpha)
- AHNAK (AHNAK nucleoprotein)
- ANK3 (ankyrin 3)
- TRPC4AP (transient receptor potential cation channel subfamily C member 4 associated protein)
- RAB5A (RAB5A, member RAS oncogene family)
- MECOM (MDS1 and EVI1 complex locus)
- MBD5 (methyl-CpG binding domain protein 5)
- ADAMTS6 (ADAM metallopeptidase with thrombospondin type 1 motif 6)
- AKAP12 (A-kinase anchoring protein 12)
- STAT1 (signal transducer and activator of transcription 1)
- SUPT3H (SPT3 homolog, SAGA and STAGA complex component)
- ARIH1 (ariadne RBR E3 ubiquitin protein ligase 1)
- UBE2E2 (ubiquitin conjugating enzyme E2 E2)
- TBC1D22A (TBC1 domain family member 22A)
- NUMB (NUMB endocytic adaptor protein)
- DMXL1 (Dmx like 1)
- KDM3A (lysine demethylase 3A)
- MAP4 (microtubule associated protein 4)
- RPL35A (ribosomal protein L35a)
- NIPBL (NIPBL cohesin loading factor)
- TNNC1 (troponin C1, slow skeletal and cardiac type)
- NF1 (neurofibromin 1)
- PTGS2 (prostaglandin-endoperoxide synthase 2)
- WSB1 (WD repeat and SOCS box containing 1)
- ERN1 (endoplasmic reticulum to nucleus signaling 1)
- BIRC6 (baculoviral IAP repeat containing 6)
- DDIT3 (DNA damage inducible transcript 3)
- BLZF1 (basic leucine zipper nuclear factor 1)
- IFI16 (interferon gamma inducible protein 16)
- DNER (delta/notch like EGF repeat containing)
- TM4SF1 (transmembrane 4 L six family member 1)
- CNOT2 (CCR4-NOT transcription complex subunit 2)
- KDM2A (lysine demethylase 2A)
- CAMK1D (calcium/calmodulin dependent protein kinase ID)
- TRPS1 (transcriptional repressor GATA binding 1)
- RASAL2 (RAS protein activator like 2)
- ANXA2 (annexin A2)
- EFCAB13 (EF-hand calcium binding domain 13)
- MON2 (MON2 regulator of endosome-to-Golgi trafficking)
- CDK13 (cyclin dependent kinase 13)
